CPC019 VCAP 6H-BRD-K48803730-10.0
Homo sapiens, Enrichr library LINCS L1000 Chem Pert

Set type: genes differentially expressed after treatment with a drug or compound
Resource: https://clue.io/

Up-regulated or higher (54):
- ACSBG1 (acyl-CoA synthetase bubblegum family member 1)
- ADAMTS12 (ADAM metallopeptidase with thrombospondin type 1 motif 12)
- AMZ2 (archaelysin family metallopeptidase 2)
- APMAP (adipocyte plasma membrane associated protein)
- APRT (adenine phosphoribosyltransferase)
- ARHGAP28 (Rho GTPase activating protein 28)
- BATF (basic leucine zipper ATF-like transcription factor)
- CA12 (carbonic anhydrase 12)
- CACNG4 (calcium voltage-gated channel auxiliary subunit gamma 4)
- CACNG5 (calcium voltage-gated channel auxiliary subunit gamma 5)
- CACYBP (calcyclin binding protein)
- CBFA2T2 (CBFA2/RUNX1 partner transcriptional co-repressor 2)
- CCDC91 (coiled-coil domain containing 91)
- CCL17 (C-C motif chemokine ligand 17)
- CD47 (CD47 molecule)
- CDC14B (cell division cycle 14B)
- CDK2 (cyclin dependent kinase 2)
- CHRDL1 (chordin like 1)
- CIZ1 (CDKN1A interacting zinc finger protein 1)
- CLEC4A (C-type lectin domain family 4 member A)
- CLTA (clathrin light chain A)
- CNOT3 (CCR4-NOT transcription complex subunit 3)
- CNOT8 (CCR4-NOT transcription complex subunit 8)
- COX7A2 (cytochrome c oxidase subunit 7A2)
- COX7B (cytochrome c oxidase subunit 7B)
- CRHR2 (corticotropin releasing hormone receptor 2)
- DNAJC9 (DnaJ heat shock protein family (Hsp40) member C9)
- DPYD (dihydropyrimidine dehydrogenase)
- DSG2 (desmoglein 2)
- EDEM2 (ER degradation enhancing alpha-mannosidase like protein 2)
- EP400 (E1A binding protein p400)
- GOLGA1 (golgin A1)
- GRM4 (glutamate metabotropic receptor 4)
- GULP1 (GULP PTB domain containing engulfment adaptor 1)
- HBB (hemoglobin subunit beta)
- HLA-DRA (major histocompatibility complex, class II, DR alpha)
- IFI44L (interferon induced protein 44 like)
- IGHM (immunoglobulin heavy constant mu)
- NAXD (NAD(P)HX dehydratase)
- NOTCH1 (notch receptor 1)
- NPHP4 (nephrocystin 4)
- PSMC6 (proteasome 26S subunit, ATPase 6)
- SPAG7 (sperm associated antigen 7)
- TGM2 (transglutaminase 2)
- TMEM230 (transmembrane protein 230)
- TP53BP1 (tumor protein p53 binding protein 1)
- ZNF821 (zinc finger protein 821)
- ZNF83 (zinc finger protein 83)
- ZNF862 (zinc finger protein 862)
- ZNF91 (zinc finger protein 91)
- ZSCAN18 (zinc finger and SCAN domain containing 18)
- ZSCAN2 (zinc finger and SCAN domain containing 2)
- ZSCAN5A (zinc finger and SCAN domain containing 5A)
- ZWILCH (zwilch kinetochore protein)

Down-regulated or lower (15):
MIS18A, IL16, KLHL21, GATA1, CYLD, PCLAF, HTR3A, MAPKAPK2, RFX5, PPP2R5D, ADRA1A, JPT2, ARFGEF1, MBNL1, SESN1
